# Bisoprolol (hemifumarate)_HepG2/C3A

Organism: Homo sapiens
Source: Harmonizome dataset Tahoe Therapeutics Tahoe 100M Perturbation Atlas
Set type: drug perturbation
Association: gene-drug perturbation associations by differential expression of gene following drug perturbation
Measurement: gene expression by RNA-seq

Bisoprolol (hemifumarate) perturbation in HepG2/C3A cell line (Tahoe Therapeutics)

Increased expression (100):
- ENO1 (enolase 1)
- AKAP12 (A-kinase anchoring protein 12)
- UBC (ubiquitin C)
- HSP90AB1 (heat shock protein 90 alpha family class B member 1)
- EEF2 (eukaryotic translation elongation factor 2)
- ITGA2 (integrin subunit alpha 2)
- RPS27A (ribosomal protein S27a)
- ASPH (aspartate beta-hydroxylase)
- SAMD4A (sterile alpha motif domain containing 4A)
- FLNB (filamin B)
- SERPINA3 (serpin family A member 3)
- PLOD2 (procollagen-lysine,2-oxoglutarate 5-dioxygenase 2)
- SVIL (supervillin)
- GBE1 (1,4-alpha-glucan branching enzyme 1)
- C3 (complement C3)
- JUN (Jun proto-oncogene, AP-1 transcription factor subunit)
- APLP2 (amyloid beta precursor like protein 2)
- FN1 (fibronectin 1)
- TF (transferrin)
- HIVEP2 (HIVEP zinc finger 2)
- TNS1 (tensin 1)
- SPTBN1 (spectrin beta, non-erythrocytic 1)
- LDHA (lactate dehydrogenase A)
- FAM107B (family with sequence similarity 107 member B)
- MYH9 (myosin heavy chain 9)
- PCBP2 (poly(rC) binding protein 2)
- SERPINA1 (serpin family A member 1)
- VMP1 (vacuole membrane protein 1)
- ANO6 (anoctamin 6)
- EEF1A1 (eukaryotic translation elongation factor 1 alpha 1)
- AGAP1 (ArfGAP with GTPase domain, ankyrin repeat and PH domain 1)
- PDLIM5 (PDZ and LIM domain 5)
- LPP (LIM domain containing preferred translocation partner in lipoma)
- CTNNA1 (catenin alpha 1)
- MCL1 (MCL1 apoptosis regulator, BCL2 family member)
- AHNAK (AHNAK nucleoprotein)
- SDC4 (syndecan 4)
- SMAD3 (SMAD family member 3)
- BNIP3L (BCL2 interacting protein 3 like)
- P4HB (prolyl 4-hydroxylase subunit beta)
- DSPP (dentin sialophosphoprotein)
- RPL3 (ribosomal protein L3)
- SLC38A2 (solute carrier family 38 member 2)
- PITPNC1 (phosphatidylinositol transfer protein cytoplasmic 1)
- EIF4B (eukaryotic translation initiation factor 4B)
- DST (dystonin)
- HSPA5 (heat shock protein family A (Hsp70) member 5)
- PFKFB3 (6-phosphofructo-2-kinase/fructose-2,6-biphosphatase 3)
- MACF1 (microtubule actin crosslinking factor 1)
- UBR4 (ubiquitin protein ligase E3 component n-recognin 4)
- EEF1G (eukaryotic translation elongation factor 1 gamma)
- INTS6 (integrator complex subunit 6)
- VCL (vinculin)
- FAT1 (FAT atypical cadherin 1)
- NFE2L1 (NFE2 like bZIP transcription factor 1)
- TBC1D8 (TBC1 domain family member 8)
- POTEF (POTE ankyrin domain family member F)
- SEPTIN9 (septin 9)
- DNAJC5 (DnaJ heat shock protein family (Hsp40) member C5)
- PKM (pyruvate kinase M1/2)
- DIAPH1 (diaphanous related formin 1)
- GSE1 (Gse1 coiled-coil protein)
- SERPINE1 (serpin family E member 1)
- PLIN2 (perilipin 2)
- CEMIP2 (cell migration inducing hyaluronidase 2)
- RAB3B (RAB3B, member RAS oncogene family)
- GRB10 (growth factor receptor bound protein 10)
- KRT8 (keratin 8)
- CALR (calreticulin)
- CMIP (c-Maf inducing protein)
- LOC112694756 (uncharaterized LOC112694756)
- USP34 (ubiquitin specific peptidase 34)
- CPEB4 (cytoplasmic polyadenylation element binding protein 4)
- P4HA1 (prolyl 4-hydroxylase subunit alpha 1)
- BRD4 (bromodomain containing 4)
- AFF1 (ALF transcription elongation factor 1)
- COL7A1 (collagen type VII alpha 1 chain)
- APP (amyloid beta precursor protein)
- ANKRD11 (ankyrin repeat domain 11)
- ATXN1 (ataxin 1)
- ASAP1 (ArfGAP with SH3 domain, ankyrin repeat and PH domain 1)
- UBASH3B (ubiquitin associated and SH3 domain containing B)
- HPCAL1 (hippocalcin like 1)
- PRKCA (protein kinase C alpha)
- RNASET2 (ribonuclease T2)
- ZMIZ1 (zinc finger MIZ-type containing 1)
- EIF4A1 (eukaryotic translation initiation factor 4A1)
- HSPA8 (heat shock protein family A (Hsp70) member 8)
- MYL6 (myosin light chain 6)
- CABIN1 (calcineurin binding protein 1)
- HOOK2 (hook microtubule tethering protein 2)
- ANKRD1 (ankyrin repeat domain 1)
- HSPA9 (heat shock protein family A (Hsp70) member 9)
- ADARB1 (adenosine deaminase RNA specific B1)
- BCL2L1 (BCL2 like 1)
- PICALM (phosphatidylinositol binding clathrin assembly protein)
- WWC2 (WW and C2 domain containing 2)
- SLC2A3 (solute carrier family 2 member 3)
- SLC41A2 (solute carrier family 41 member 2)
- RPS18 (ribosomal protein S18)

Decreased expression (100):
- TPT1 (tumor protein, translationally-controlled 1)
- IGF2 (insulin like growth factor 2)
- APOB (apolipoprotein B)
- ACSL4 (acyl-CoA synthetase long chain family member 4)
- RPS6 (ribosomal protein S6)
- MT2A (metallothionein 2A)
- FBF1 (Fas binding factor 1)
- FNDC3B (fibronectin type III domain containing 3B)
- GPC3 (glypican 3)
- RPL11 (ribosomal protein L11)
- PEG3 (paternally expressed 3)
- APOA2 (apolipoprotein A2)
- ITPR2 (inositol 1,4,5-trisphosphate receptor type 2)
- RPL35A (ribosomal protein L35a)
- VPS54 (VPS54 subunit of GARP complex)
- ERRFI1 (ERBB receptor feedback inhibitor 1)
- HSPD1 (heat shock protein family D (Hsp60) member 1)
- RPS8 (ribosomal protein S8)
- EML4 (EMAP like 4)
- ROBO1 (roundabout guidance receptor 1)
- A2M (alpha-2-macroglobulin)
- ELL2 (elongation factor for RNA polymerase II 2)
- JMJD1C (jumonji domain containing 1C)
- TM4SF1 (transmembrane 4 L six family member 1)
- AHSG (alpha 2-HS glycoprotein)
- FTL (ferritin light chain)
- RPLP0 (ribosomal protein lateral stalk subunit P0)
- RBM39 (RNA binding motif protein 39)
- TFPI (tissue factor pathway inhibitor)
- RPL34 (ribosomal protein L34)
- RPS19 (ribosomal protein S19)
- SOX5 (SRY-box transcription factor 5)
- RPL31 (ribosomal protein L31)
- EHBP1 (EH domain binding protein 1)
- NCOA7 (nuclear receptor coactivator 7)
- MDM2 (MDM2 proto-oncogene)
- UBE2D2 (ubiquitin conjugating enzyme E2 D2)
- RPLP1 (ribosomal protein lateral stalk subunit P1)
- RPL26 (ribosomal protein L26)
- TAX1BP1 (Tax1 binding protein 1)
- SLC6A14 (solute carrier family 6 member 14)
- RPL37 (ribosomal protein L37)
- RPL32 (ribosomal protein L32)
- GNAS (GNAS complex locus)
- RPL12 (ribosomal protein L12)
- MBNL3 (muscleblind like splicing regulator 3)
- SLC7A2 (solute carrier family 7 member 2)
- RPL37A (ribosomal protein L37a)
- PTPN12 (protein tyrosine phosphatase non-receptor type 12)
- RPS24 (ribosomal protein S24)
- RRBP1 (ribosome binding protein 1)
- PTCHD4 (patched domain containing 4)
- MAML2 (mastermind like transcriptional coactivator 2)
- NKD1 (NKD inhibitor of Wnt signaling pathway 1)
- TRIM26 (tripartite motif containing 26)
- LPGAT1 (lysophosphatidylglycerol acyltransferase 1)
- RPS21 (ribosomal protein S21)
- GNB1 (G protein subunit beta 1)
- RNF19A (ring finger protein 19A, RBR E3 ubiquitin protein ligase)
- WDR45B (WD repeat domain 45B)
- ROCK2 (Rho associated coiled-coil containing protein kinase 2)
- KIF5B (kinesin family member 5B)
- TPST1 (tyrosylprotein sulfotransferase 1)
- RAD21 (RAD21 cohesin complex component)
- AFDN (afadin, adherens junction formation factor)
- NPR2 (natriuretic peptide receptor 2)
- ANKRD10 (ankyrin repeat domain 10)
- RPL19 (ribosomal protein L19)
- ARL5A (ARF like GTPase 5A)
- PRRC2C (proline rich coiled-coil 2C)
- EXT1 (exostosin glycosyltransferase 1)
- IER3 (immediate early response 3)
- MTUS1 (microtubule associated scaffold protein 1)
- HP1BP3 (heterochromatin protein 1 binding protein 3)
- ACSS3 (acyl-CoA synthetase short chain family member 3)
- LYZ (lysozyme)
- ITIH2 (inter-alpha-trypsin inhibitor heavy chain 2)
- RPL27A (ribosomal protein L27a)
- KPNB1 (karyopherin subunit beta 1)
- DDX5 (DEAD-box helicase 5)
- METTL9 (methyltransferase 9, His-X-His N1(pi)-histidine)
- HIF1A (hypoxia inducible factor 1 subunit alpha)
- PTK2 (protein tyrosine kinase 2)
- RASGRF2 (Ras protein specific guanine nucleotide releasing factor 2)
- ST6GAL1 (ST6 beta-galactoside alpha-2,6-sialyltransferase 1)
- DLC1 (DLC1 Rho GTPase activating protein)
- RPL30 (ribosomal protein L30)
- MAN1A1 (mannosidase alpha class 1A member 1)
- AMBP (alpha-1-microglobulin/bikunin precursor)
- RPS6KA3 (ribosomal protein S6 kinase A3)
- DENND4A (DENN domain containing 4A)
- APOA1 (apolipoprotein A1)
- CCDC146 (coiled-coil domain containing 146)
- ARFGEF2 (ARF guanine nucleotide exchange factor 2)
- KIAA1217 (KIAA1217)
- KDM7A (lysine demethylase 7A)
- RPS13 (ribosomal protein S13)
- SNTB1 (syntrophin beta 1)
- KIF21A (kinesin family member 21A)
- DOK6 (docking protein 6)
